Organism: Mus musculus
Source: Enrichr library SysMyo Muscle Gene Sets
Set type: genes differentially expressed in disease samples or models against controls
Resource: http://sys-myo.rhcloud.com/

Down-regulated or lower (197):
Cideb, Mtss1, Cyp4a10, Acaa1b, Aldh3a2, Aldh8a1, Hmgcs1, Upp2, Glyctk, Ugt2b38, Saa1, Wfdc21, Cmah, Cldn1, C8a, Tram1, Cyp2d9, Hsd3b3, Elovl6, Cyp8b1, Itih2, F13b, Cd1d1, Ahsg, Gstt1,
Hc, Pbld2, Cyp7a1, Cpb2, Rab32, Mfsd2a, Bkgd, Scd1, Apoh, Baat, Atg4c, Cyp2c50, Slc38a4, Akr1c13, Acsl5, C9, Nudt7, Cyp2j5, Shmt2, Serpinf1, Hsd17b2, Hsd3b5, Ttpa, Cyp2c29, P4hb,
Apol7a, Ebp, Proc, Sult1b1, Apob, Asgr1, Cfhr1, Akr1c12, Nr5a2, Adh1, C6, Sardh, Ugt2b1, Mpzl2, Ttc39c, Fgb, Vnn1, Slc35d1, Sult1d1, Fmo5, Cebpa, Serpina10, Bmp2, H2-Q10, Sec16b,
Sec14l2, Apoc3, Mal2, Gsta3, Akr1c19, Hnf4a, Pah, Ces2a, Sc5d, Hmgcs2, Masp2, Rbp4, 1700066M21Rik, Ttr, Cyp2c54, Arg1, Tfr2, Gas2, Slc16a12, Ugt2a3, Gsta2, G6pc1, Slco1b2, Afm, Slco1a1,
Serpina3n, Apoa1, Abcb11, Otc, Slc19a2, Serpinc1, Ces1g, Serpina4-ps1, Mbl2, Pygl, Igfbp1, Cdo1, Cyp4v3, Fads1, Tlcd4, Bbox1, Scarb1, Prodh, Aldob, Cdh1, Nat8f2, Stab2, Pigr, Apoc1, Serpina3m,
Cyp7b1, Degs1l, Dpyd, Enpp2, Gstm6, Cyp2a12, Bhmt2, Pi4k2b, Acsl4, Lipc, Gc, Inmt, Kmo, Mat1a, Cyp3a11, Errfi1, Pnpo, Itih4, Ebpl, Gulo, Cyp3a25, Pcx, Pgrmc1, Mug1, Slc27a5,
Ugt2b36, Tdo2, Cyp2d10, Elovl2, Ca3, Cyp2r1, Fga, Pck1, Dpys, Rdh7, Slc25a15, Alb, Cbs, Serpina1a, Qprt, Nit2, Ugt2b34, Rarres1, Cpn2, Tfpi2, Adtrp, Tm7sf2, Tor1a, C8g, Apof,
Mup3, Fabp1, Amy1, Akr1d1, Cyp2f2, Serpina1b, Ugt2b5, Cps1, Fbp1, Onecut2, Cyp2c37, Hpgd, Cd302, Aass, Cyp4a12a, Agmo, Slc17a2, Fads6, Gnmt, Ormdl2, Cyp2c23, Ehhadh

Set: MGS1348 Murine male age10to12w heart v liver GSE9954
Study: GSE9954
